CPC004 VCAP 24H-pifithrin- ?-10.0
Homo sapiens, Enrichr library LINCS L1000 Chem Pert

Set type: genes differentially expressed after treatment with a drug or compound
Resource: https://clue.io/

Up-regulated or higher (42):
- FERMT2 (FERM domain containing kindlin 2)
- EP300 (EP300 lysine acetyltransferase)
- DAXX (death domain associated protein)
- CRBN (cereblon)
- ERLIN1 (ER lipid raft associated 1)
- HCG4B (HLA complex group 4B)
- HROB (homologous recombination factor with OB-fold)
- CD81 (CD81 molecule)
- DTL (denticleless E3 ubiquitin protein ligase adapter)
- NPR2 (natriuretic peptide receptor 2)
- OXCT1 (3-oxoacid CoA-transferase 1)
- ARHGAP26 (Rho GTPase activating protein 26)
- GPR25 (G protein-coupled receptor 25)
- PSME2 (proteasome activator subunit 2)
- CANT1 (calcium activated nucleotidase 1)
- ANKRD12 (ankyrin repeat domain 12)
- PAX8 (paired box 8)
- ATIC (5-aminoimidazole-4-carboxamide ribonucleotide formyltransferase/IMP cyclohydrolase)
- ABCA5 (ATP binding cassette subfamily A member 5)
- CDH15 (cadherin 15)
- MPC2 (mitochondrial pyruvate carrier 2)
- AMZ2 (archaelysin family metallopeptidase 2)
- AMT (aminomethyltransferase)
- FBXO28 (F-box protein 28)
- RNF19A (ring finger protein 19A, RBR E3 ubiquitin protein ligase)
- SYNGR3 (synaptogyrin 3)
- CRYGC (crystallin gamma C)
- STAT5B (signal transducer and activator of transcription 5B)
- CIC (capicua transcriptional repressor)
- APOE (apolipoprotein E)
- CCKAR (cholecystokinin A receptor)
- MYLK (myosin light chain kinase)
- AAGAB (alpha and gamma adaptin binding protein)
- EPAS1 (endothelial PAS domain protein 1)
- CHIC2 (cysteine rich hydrophobic domain 2)
- PTK2B (protein tyrosine kinase 2 beta)
- MAU2 (MAU2 sister chromatid cohesion factor)
- RPN1 (ribophorin I)
- CDHR1 (cadherin related family member 1)
- TFDP1 (transcription factor Dp-1)
- BTN3A3 (butyrophilin subfamily 3 member A3)
- LYRM1 (LYR motif containing 1)

Down-regulated or lower (18):
- ARHGAP19 (Rho GTPase activating protein 19)
- GPR137 (G protein-coupled receptor 137)
- H2AC4 (H2A clustered histone 4)
- LPGAT1 (lysophosphatidylglycerol acyltransferase 1)
- PARM1 (prostate androgen-regulated mucin-like protein 1)
- PPP1R7 (protein phosphatase 1 regulatory subunit 7)
- UBR7 (ubiquitin protein ligase E3 component n-recognin 7)
- ATXN10 (ataxin 10)
- SMNDC1 (survival motor neuron domain containing 1)
- ARHGAP22 (Rho GTPase activating protein 22)
- CHMP6 (charged multivesicular body protein 6)
- EPS8L2 (EPS8 signaling adaptor L2)
- CPNE6 (copine 6)
- CPOX (coproporphyrinogen oxidase)
- GNAS (GNAS complex locus)
- EED (embryonic ectoderm development)
- PRKACA (protein kinase cAMP-activated catalytic subunit alpha)
- CSK (C-terminal Src kinase)
